# Genes Up-Regulated In Migrating Neuroblasts Of R6/2 Vs WT PMID32681824

Organism: Mus musculus
Source: Enrichr library HDSigDB Mouse 2021
Set type: gene signatures collected for Huntington's disease research
Resource: https://www.hdinhd.org/

Genes (28):
- Adarb2 (adenosine deaminase, RNA-specific, B2)
- Mgat4c (MGAT4 family, member C)
- Nrg3 (neuregulin 3)
- Msra (methionine sulfoxide reductase A)
- Il1rapl1 (interleukin 1 receptor accessory protein-like 1)
- Robo1 (roundabout guidance receptor 1)
- Kalrn (kalirin, RhoGEF kinase)
- Pcdh9 (protocadherin 9)
- Lsamp (limbic system-associated membrane protein)
- Cacna1c (calcium channel, voltage-dependent, L type, alpha 1C subunit)
- Lrp1b (low density lipoprotein-related protein 1B)
- Tenm4 (teneurin transmembrane protein 4)
- Ubb (ubiquitin B)
- Tenm2 (teneurin transmembrane protein 2)
- Gria2 (glutamate receptor, ionotropic, AMPA2 (alpha 2))
- Pbx3 (pre B cell leukemia homeobox 3)
- Nrxn3 (neurexin III)
- Magi2 (membrane associated guanylate kinase, WW and PDZ domain containing 2)
- Sgcz (sarcoglycan zeta)
- Mid1 (midline 1)
- Foxp2 (forkhead box P2)
- Hspa8 (heat shock protein family A (Hsp70) member 8)
- Ttr (transthyretin)
- Nlgn1 (neuroligin 1)
- Ptprd (protein tyrosine phosphatase receptor type D)
- Dlg2 (discs large MAGUK scaffold protein 2)
- Lrrc4c (leucine rich repeat containing 4C)
- Kcnip4 (Kv channel interacting protein 4)

Study: PMID:32681824
